Organism: Homo sapiens
Source: Enrichr library LINCS L1000 Chem Pert
Set type: genes differentially expressed after treatment with a drug or compound
Resource: https://clue.io/

Up-regulated or higher (86):
ADD3 ADIRF AHCY AMFR ANKRD36B AP3S1 APLP2 ASPN ASRGL1 BACE2 CCN1 CCN2 CDKN1C CKB CLDN10 CLU CTSB CTSL CXCL8 CYBRD1 CYP4B1 DEFB1 DNAJC12 DNAJC6 DYNC1I1
DYNLT3 EGR1 EPHX1 FGFR3 FOLR1 FOS FOSB GADD45B GFUS GOLGA8B GPM6A GRN GSTM3 GSTP1 GULP1 HTATIP2 IER3 IFI44 IFI6 IFIT1 IGFBP2 ISG15 KLHL24 LAPTM4B LY75
MAN2B2 MFAP3L MSX1 MT1F MT1G MT1M MYCN NAP1L3 NCAM1 NPTX2 PALLD PDK4 PENK PFKM PON2 PPT1 PSPH PTCH1 RAMP1 RBP1 RELB SAT1 SEL1L3 SERPINA5 SF1
SNHG32 SORD STC1 SUCLG2 TGM2 TMEM14B TMSB15A TRA2A TSPAN7 TTC3 WNT4

Down-regulated or lower (73):
NR1H2 MAP7 GNE CEACAM6 SUV39H1 CCDC86 SPRR1A CD58 ZFP36L1 FCGBP SYNCRIP FCER1A DTX4 PCLAF ADA CCNA2 ATP1B1 POU2AF1 AUTS2 NIBAN1 MYC PLCXD1 CANT1 AKR1B10 SPTBN1
TYMS IGKV4-1 TASOR2 ADM AKR1C1 MCM3 IGHM TLE1 S100A7 JCHAIN DUSP6 TIMM9 EGFR MZB1 FOSL1 CTNND1 YBX3 CRYBG1 TOMM70 IGL LTF GPX2 PPARG IGKV1-5 CX3CR1
XBP1 CCT5 TNFRSF1A SOX4 HLA-DPA1 DNAJB1 HSPA8 IFI16 NUP62 CSNK1D AKR1C2 HMGCS1 PCNA CDK1 MCM10 HPGD MRPS30 SERPINB5 RNPS1 TRAF3IP2 CCNB2 PTGER4 NOP56

Gene list: LJP009 HT29 24H-saracatinib-10
